Dilazep
Homo sapiens, Enrichr library LINCS L1000 Chem Pert Consensus Sigs

Set type: genes differentially expressed after treatment with a drug or compound
Resource: https://maayanlab.cloud/sigcom-lincs/#/Download

Up-regulated or higher (246):
A2M, ACAT2, ACKR3, ACOT9, ADCY1, ADGRG2, ADGRL2, AGBL5, AHCY, AHNAK2, AKR7A2, AKR7A3, ALB, ALDOC, ANK2, APOB, AREG, ARTN, ASS1, ATP6V1H, BCL2A1, BMP4, BST2, C7, CACNA2D3,
CADM1, CALCA, CAPN6, CCL20, CCNB2, CCNF, CD44, CDK5R1, CFD, CFDP1, CFH, CHAC1, CHGB, CHIC2, CHN1, CLU, COL14A1, COL2A1, CPE, CPNE1, CPS1, CRABP1, CSRP2, CTSA, CXCL1,
CXCL12, CXCL2, CYFIP2, DAAM2, DDR2, DDX3Y, DENND3, DEPTOR, DHCR24, DHCR7, DHRS2, DLK1, DPYS, DPYSL2, DST, DTX4, EEF1D, EFHD1, EIF1AY, EIF3H, ENAH, ENPP1, EPHX1, ERG28, F5,
FABP1, FBXO11, FDFT1, FDPS, FEM1B, FGB, FGF9, FGFR4, FGG, FGL1, FOXO4, FZD10, GABRE, GAS1, GBP2, GLUL, GNA15, GOLGA7, GOLGA8A, GOLGA8H, GPC3, GPI, GPNMB, GPR137B, GREM1,
GRK5, HGSNAT, HILPDA, HMG20B, HMGCS1, HNRNPA1, HOXA5, HSD17B2, HSD17B7, HSPA1A, HTRA1, IARS2, ICAM1, IDI1, IGF2BP3, IGFBP5, IKZF1, IL6, IMPDH2, INSIG1, INSR, INTS8, ISL1, ISYNA1, ITGA8,
ITIH3, ITM2A, JARID2, JMJD6, KDM3A, KDM5D, KIAA0930, KIF14, KRT23, LBP, LDLR, LGALS3BP, LIPT1, LITAF, LPAR2, LRIG1, LSM5, LY86, MAB21L2, MAF, MAGEA12, MAGEA3, MAGEA6, MATN2, MEOX1,
MFAP4, MN1, MSMO1, MT1X, MTUS1, MXI1, MXRA7, NCAM1, NDRG1, NEFM, NIT1, NPY1R, NTS, OGN, OLFM1, OLFML2B, OPN3, ORM1, PBX3, PCOLCE2, PDGFRL, PEG10, PFKFB3, PGAM1, PHKA2,
PIPOX, PLA1A, PLXNA1, PMEL, PPP1R16B, PTGER4, PTHLH, PTN, QPRT, RAB5B, RAPGEF5, RB1CC1, RBM34, RGS5, RHOG, RIMS3, RPS27L, RPS4Y1, RRAGD, RTN2, SAP30, SC5D, SCD, SCG5, SCPEP1,
SELE, SELENOP, SH3YL1, SLC30A1, SLC6A8, SLC7A8, SOBP, SOD2, SORL1, SPINK2, SQLE, SRD5A1, SSBP2, STAR, SULT1C2, SYNM, TAX1BP1, TCF7L1, TECR, TENT4A, TIAM1, TIMM9, TKT, TLE4, TMCC1,
TMEM176A, TMEM176B, TMT1A, TMX4, TNC, TNFRSF11B, TNFSF11, TNNT1, TOB1, TOR1AIP1, TRPS1, TXNDC9, USP9Y, VAMP1, VAT1, VCAM1, VSNL1, WDTC1, ZBTB18, ZDHHC6, ZMAT4

Down-regulated or lower (247):
ABHD4, ACTN4, ADORA2B, AHNAK, AK1, ALDH1A1, ALDH1A2, ALDH1A3, ALDH3A1, ALDH3A2, ANXA1, ANXA3, APOD, AQP3, AXL, BATF3, BIN1, BUD23, CALCRL, CALML5, CAMP, CASP10, CAVIN2, CCDC86, CCL5,
CCND1, CCR2, CCR5, CCR7, CD1B, CD1E, CD2, CD48, CD52, CD59, CD8A, CEACAM6, CENPX, CHFR, CLDN1, CLDN4, CMTM6, CNN3, CNPY3, COL4A2, CORO1C, CST3, CTSS, CTTN, CXCL10,
CXCL11, CXCL9, CYP1A1, DACH1, DCK, DDX60, DKK1, DLC1, DSP, DUSP1, DUSP5, EAPP, ECI2, EIF5A, ELL2, EMP1, EXOSC4, F2R, FAM171A1, FCER1A, FKBP11, FOSL1, FOXC1, FPR3, GADD45G,
GATA2, GBP1, GCLM, GDF15, GLTP, GNAI1, GNLY, GOLT1B, GPRC5A, GSAP, GYPC, GZMA, GZMB, GZMH, GZMK, HACD1, HBD, HDGFL3, HERC6, HERPUD1, HES1, HLA-DMB, HLA-DQA1, HOPX, HPGD,
HPSE, HSPB1, ID1, ID3, IDO1, IFI44, IFI44L, IFIH1, IFITM3, IL2RB, IL6ST, IRF7, IRF8, ISG15, ITGA6, ITGAE, ITGB3, KLF10, KLF4, KLF6, KLRK1, KRT10, KRT13, KRT19, KRT5,
KRT6A, LAMP3, LCN2, LEF1, LGALS2, LILRA4, LMO4, LPL, LRRC1, LRRC59, LTF, LXN, LY6D, MALL, MAP7, MARCKS, MCL1, METRN, MMP11, MMP7, MOCOS, MRPL23, MRPS16, MRPS2, MSMB,
MSX1, MT1M, MX1, MYCL, NAMPT, NEDD9, NKG7, NPR3, NR4A1, NR4A2, NRP1, OAS2, OAS3, OGFOD3, P2RY14, PERP, PIEZO1, PLBD1, PMP22, PPP1R15A, PPP2R5E, PRF1, PRG2, PRKAR2B, PRMT1,
PSMA6, PSMD3, PTCH1, PTGES2, PTX3, PXDC1, QPCT, RAD23B, RAMP1, RASGRP1, RELB, REPIN1, RER1, RGCC, RNH1, RPH3AL, RTP4, S100A10, S100A12, S100A2, S100A7, S100A9, SAMHD1, SCARB2, SCEL,
SEC13, SEL1L3, SERPINB1, SERPINE2, SFTPD, SIK1, SLC25A14, SLC26A2, SLC44A4, SLC47A1, SLC4A4, SLC7A1, SLPI, SNRPB, SPON1, SPRR1A, SPRR1B, SRGN, STEAP1, STK10, STUB1, TACSTD2, TAL1, TCF4, TFPI2,
TGFBI, TGFBR2, TGM2, THBS1, TM4SF1, TMOD3, TMPRSS2, TNFRSF12A, TNFRSF17, TRIM16, TSPAN13, TSPAN4, TUBB6, UBE2M, UCHL1, USP18, VAMP5, VCAN, WIPF1, YME1L1, ZEB1, ZSCAN31
